Gene set: BD-98-XW77_0.1uM
Species: Homo sapiens
Database: Harmonizome dataset NIBR DRUG-seq U2OS MoA Box Gene Expression Profiles
Description: Dose=0.1uM (Novartis)
Set type: drug perturbation
Association: gene-drug perturbation associations by differential expression of gene following drug perturbation
Measurement: gene expression by RNA-seq

Increased expression (1):
RPS28

Decreased expression (1):
ZNF688
